Set: CPC007 HT29 24H-ncgc00012852-02-10.0
Species: Homo sapiens
Database: Enrichr library LINCS L1000 Chem Pert
Set type: genes differentially expressed after treatment with a drug or compound
Resource: https://clue.io/

Up-regulated or higher (34):
- ADCK2 (aarF domain containing kinase 2)
- AOX1 (aldehyde oxidase 1)
- APMAP (adipocyte plasma membrane associated protein)
- ARHGAP25 (Rho GTPase activating protein 25)
- ASMTL (acetylserotonin O-methyltransferase like)
- ATP5PO (ATP synthase peripheral stalk subunit OSCP)
- AURKA (aurora kinase A)
- C1orf35 (chromosome 1 open reading frame 35)
- CASP1 (caspase 1)
- CDC14B (cell division cycle 14B)
- CES2 (carboxylesterase 2)
- CLIP1 (CAP-Gly domain containing linker protein 1)
- COPS8 (COP9 signalosome subunit 8)
- CYP51A1 (cytochrome P450 family 51 subfamily A member 1)
- DNPH1 (2'-deoxynucleoside 5'-phosphate N-hydrolase 1)
- DPY19L2P2 (DPY19L2 pseudogene 2)
- DPY19L4 (dpy-19 like 4)
- DR1 (down-regulator of transcription 1)
- DTNA (dystrobrevin alpha)
- ENPP1 (ectonucleotide pyrophosphatase/phosphodiesterase 1)
- FAM149B1 (family with sequence similarity 149 member B1)
- GNAS (GNAS complex locus)
- HAVCR1 (hepatitis A virus cellular receptor 1)
- HLA-DRA (major histocompatibility complex, class II, DR alpha)
- HTT (huntingtin)
- KNOP1 (lysine rich nucleolar protein 1)
- NRXN2 (neurexin 2)
- PEA15 (proliferation and apoptosis adaptor protein 15)
- PPP2R5D (protein phosphatase 2 regulatory subunit B'delta)
- RALBP1 (ralA binding protein 1)
- TMEM230 (transmembrane protein 230)
- TRAPPC13 (trafficking protein particle complex subunit 13)
- WNT7A (Wnt family member 7A)
- WSB2 (WD repeat and SOCS box containing 2)

Down-regulated or lower (47):
AASS, ADRA1A, AKAP13, ALOX5AP, ANKRD12, ASCL1, C2orf68, CALY, CASKIN2, CASP6, CCDC144A, CCKBR, CD81, CFAP68, CGREF1, CLN3, DDX27, DENR, DNAH3, ELOC, EP300, EPOR, FUT9, GARRE1, GORASP2,
HDGFL3, IL16, INHBA, KANSL1L, LHX1, NR3C1, NRF1, NRSN2, NRTN, PAGR1, PLS1, PTMA, PWP1, RPP38, TP53, ZNF783, ZNF862, ZNHIT2, ZNHIT6, ZSCAN12, ZYX, ZZEF1
